LJP006 SKBR3 3H-BI-2536-0.37
Homo sapiens, Enrichr library LINCS L1000 Chem Pert

Set type: genes differentially expressed after treatment with a drug or compound
Resource: https://clue.io/

Up-regulated or higher (48):
- TBC1D31 (TBC1 domain family member 31)
- CAV1 (caveolin 1)
- PAPSS2 (3'-phosphoadenosine 5'-phosphosulfate synthase 2)
- WASHC4 (WASH complex subunit 4)
- H2BC12L (H2B clustered histone 12 like)
- IFI6 (interferon alpha inducible protein 6)
- DNAJB1 (DnaJ heat shock protein family (Hsp40) member B1)
- RHCG (Rh family C glycoprotein)
- ITM2C (integral membrane protein 2C)
- H2BC7 (H2B clustered histone 7)
- MYBL1 (MYB proto-oncogene like 1)
- H2BC6 (H2B clustered histone 6)
- NT5E (5'-nucleotidase ecto)
- CYTL1 (cytokine like 1)
- SERPINE2 (serpin family E member 2)
- TIPARP (TCDD inducible poly(ADP-ribose) polymerase)
- CAV2 (caveolin 2)
- DMBT1 (deleted in malignant brain tumors 1)
- ALDOC (aldolase, fructose-bisphosphate C)
- SAT1 (spermidine/spermine N1-acetyltransferase 1)
- H2BC12 (H2B clustered histone 12)
- ADAMDEC1 (ADAM like decysin 1)
- NR4A3 (nuclear receptor subfamily 4 group A member 3)
- DUSP1 (dual specificity phosphatase 1)
- H1-2 (H1.2 linker histone, cluster member)
- SRGN (serglycin)
- JUN (Jun proto-oncogene, AP-1 transcription factor subunit)
- GSTP1 (glutathione S-transferase pi 1)
- NEBL (nebulette)
- SIK1 (salt inducible kinase 1)
- PTGDS (prostaglandin D2 synthase)
- FOSB (FosB proto-oncogene, AP-1 transcription factor subunit)
- H3C10 (H3 clustered histone 10)
- TXNIP (thioredoxin interacting protein)
- GADD45B (growth arrest and DNA damage inducible beta)
- H2BC5 (H2B clustered histone 5)
- RAMP1 (receptor activity modifying protein 1)
- CASP3 (caspase 3)
- SLC1A1 (solute carrier family 1 member 1)
- CD52 (CD52 molecule)
- TNFAIP3 (TNF alpha induced protein 3)
- CIRBP (cold inducible RNA binding protein)
- H2AC6 (H2A clustered histone 6)
- CDKN1A (cyclin dependent kinase inhibitor 1A)
- RGS1 (regulator of G protein signaling 1)
- SERPINB1 (serpin family B member 1)
- KIF2C (kinesin family member 2C)
- ATF3 (activating transcription factor 3)

Down-regulated or lower (51):
- ABCA1 (ATP binding cassette subfamily A member 1)
- ALCAM (activated leukocyte cell adhesion molecule)
- AUTS2 (activator of transcription and developmental regulator AUTS2)
- B4GALT5 (beta-1,4-galactosyltransferase 5)
- C2CD2 (C2 calcium dependent domain containing 2)
- CAMK2N1 (calcium/calmodulin dependent protein kinase II inhibitor 1)
- CANT1 (calcium activated nucleotidase 1)
- CCL2 (C-C motif chemokine ligand 2)
- CCR2 (C-C motif chemokine receptor 2)
- CHST15 (carbohydrate sulfotransferase 15)
- CXCL12 (C-X-C motif chemokine ligand 12)
- DACH1 (dachshund family transcription factor 1)
- DENND2D (DENN domain containing 2D)
- DEPP1 (DEPP autophagy regulator 1)
- ELANE (elastase, neutrophil expressed)
- ERBB4 (erb-b2 receptor tyrosine kinase 4)
- EREG (epiregulin)
- GABRP (gamma-aminobutyric acid type A receptor subunit pi)
- GALNT14 (polypeptide N-acetylgalactosaminyltransferase 14)
- GBP2 (guanylate binding protein 2)
- GUCY1A1 (guanylate cyclase 1 soluble subunit alpha 1)
- HES1 (hes family bHLH transcription factor 1)
- HEY1 (hes related family bHLH transcription factor with YRPW motif 1)
- IL1R1 (interleukin 1 receptor type 1)
- KEAP1 (kelch like ECH associated protein 1)
- KIAA0930 (KIAA0930)
- KRT19 (keratin 19)
- MPO (myeloperoxidase)
- MT1F (metallothionein 1F)
- MT1G (metallothionein 1G)
- NPY1R (neuropeptide Y receptor Y1)
- PIP (prolactin induced protein)
- PRKCD (protein kinase C delta)
- PTGS2 (prostaglandin-endoperoxide synthase 2)
- PTHLH (parathyroid hormone like hormone)
- PUF60 (poly(U) binding splicing factor 60)
- RPS4Y1 (ribosomal protein S4 Y-linked 1)
- RRS1 (regulator of ribosome synthesis 1)
- SCGB2A2 (secretoglobin family 2A member 2)
- SPEN (spen family transcriptional repressor)
- SPP1 (secreted phosphoprotein 1)
- TFPI2 (tissue factor pathway inhibitor 2)
- TM4SF1 (transmembrane 4 L six family member 1)
- TNFAIP6 (TNF alpha induced protein 6)
- TRIB3 (tribbles pseudokinase 3)
- TSPAN8 (tetraspanin 8)
- VCAM1 (vascular cell adhesion molecule 1)
- VCAN (versican)
- VTCN1 (V-set domain containing T cell activation inhibitor 1)
- XBP1 (X-box binding protein 1)
- ZBTB18 (zinc finger and BTB domain containing 18)
